# AD Up-Regulated Genes In Choroid Plexus GSE110226

Organism: Mus musculus
Source: Enrichr library HDSigDB Mouse 2021
Set type: gene signatures collected for Huntington's disease research
Resource: https://www.hdinhd.org/

Genes (1094):
A4galt, Aadacl4fm1, Abca3, Abcc3, Abcg1, Abhd5, Abi3, Abl2, Ablim2, Acadvl, Acer2, Aco1, Acsbg1, Acsl6, Actn1, Adam25, Adamts4, Adamts9, Adcy1, Adgrg1, Adm, Adora1, Aen, Afdn, Agap3,
Agfg1, Agfg2, Ago2, Agt, Akap13, Akt1s1, Alkal2, Alpk1, Alpk3, Alpl, Amotl1, Angptl4, Ankle1, Ankrd11, Ankrd13d, Ankrd37, Ankzf1, Anxa11, Ap1ar, Ap1g2, Apba3, Apoc2l, Apold1, Araf, Arap1,
Arf1, Arg2, Arhgap10, Arhgap26, Arhgap32, Arhgap35, Arhgdia, Arhgef10l, Arhgef11, Arhgef19, Arhgef4, Arhgef5, Arid1b, Arid3a, Arid5a, Arid5b, Arl5b, Armc12, Arpp21, Arrb2, Arrdc2, Asb13, Asb6, Asphd2, Asxl2,
Atg101, Atg4b, Atg9a, Atg9b, Atoh8, Atp10a, Atp13a1, Atp13a2, Atp6v1b1, Atp6v1b2, Atp6v1c2, Atxn2l, Atxn7, Aup1, Aurkc, Axin1, Axl, B4galt5, Bace2, Bach2, Bag3, Basp1, Baz1a, Bcar1, Bcl2l1,
Bcl3, Bcl6, Bcorl1, Bdkrb2, Bend7, Bhlhe41, Bicra, Bid, Birc3, Bmp1, Bmyc, Bnip3l, Bop1, Borcs8, Brd4, Brpf3, Brsk2, Brwd3, Bub3, C1qa, C1qtnf1, C2cd4a, C2cd4b, Cables1, Cabyr,
Calca, Camta2, Cant1, Capg, Capn10, Carhsp1, Casp1, Casp4, Castor2, Cbarp, Cbfa2t2, Cbl, Cblb, Ccdc110, Ccdc149, Ccdc86, Ccdc88b, Ccl20, Ccna2, Ccnd3, Ccnf, Ccny, Cd160, Cd276, Cd2bp2,
Cd300a, Cd300c, Cd300e, Cd38, Cd40lg, Cd44, Cd55, Cd93, Cdc25b, Cdc42bpb, Cdc42ep2, Cdc42se1, Cdcp1, Cdk10, Cdk18, Cdk2ap2, Cdkl4, Cdkl5, Cdkn3, Ceacam19, Ceacam2, Cebpb, Cebpd, Celf6, Celsr3,
Cenps, Cep104, Cep152, Cep350, Cep85, Cert1, Cfb, Cggbp1, Chac1, Chd2, Chd3, Chd5, Chd6, Chd7, Chrdl2, Chrna3, Chrna5, Chst1, Chst11, Chst3, Cic, Cks2, Clasrp, Clec4e, Clec5a,
Clrn3, Cmip, Cnih4, Cnksr3, Cnnm3, Cnot12, Cnot8, Col28a1, Col4a1, Col4a2, Col7a1, Colec10, Colgalt1, Coq8a, Coxfa4l2, Cpm, Crebrf, Creld1, Crispld2, Crtc2, Crtc3, Crybg1, Csf1, Csf3, Csnk1d,
Csnk1e, Cst3, Ctif, Cttnbp2nl, Cul3, Cux1, Cuzd1, Cxcl3, Cxcl5, Cyp27b1, Cyp2s1, Cyria, Cyth1, Daglb, Dbf4, Dcaf4, Dcun1d3, Ddit3, Ddx18, Ddx21, Ddx27, Ddx56, Dedd2, Defb1, Dennd1c,
Dennd3, Dennd4b, Dennd5a, Dgat1, Dgkd, Dhx34, Dido1, Dio2, Dip2a, Dipk2b, Dlgap4, Dll4, Dmbt1, Dmp1, Dnaja4, Dnajb1, Dnajb5, Dnajc12, Dnajc5, Dnhd1, Dnttip2, Dock6, Dock9, Dok3, Dot1l,
Dpp9, Dram1, Dst, Dtx1, Dusp16, Dusp4, Dync1i1, Ece1, Ece2, Edc4, Edn1, Efcab3, Efna1, Egln1, Egln3, Eif4ebp1, Eif5, Elf4, Ell, Ell2, Elmo3, Eloa, Emilin2, Entpd1, Entr1,
Ep400, Epn2, Eps8l2, Erc1, Ero1a, Etnk2, Etv6, Eva1c, Evc2, Extl3, Eya4, F2, F2rl3, Faap20, Fabp3, Fam107a, Fam124a, Fam20c, Fam219a, Fam222a, Fam222b, Fam50a, Fam53b, Fam89b, Far2,
Fbln1, Fbxl20, Fbxl6, Fbxo32, Fbxo42, Fbxw5, Fchsd1, Fer1l4, Fermt3, Fes, Fgr, Fhdc1, Ficd, Fjx1, Fkbp11, Flt1, Flt4, Fmn1, Fndc3b, Fndc4, Fnip1, Fosl1, Fosl2, Foxk2, Foxo3,
Fstl3, Furin, Fut1, Fxr1, G0s2, Gab2, Gabre, Gadd45b, Gak, Galnt15, Galnt2, Gatad2a, Gdpd3, Get1, Gfod1, Gfpt2, Ggt5, Gid4, Gja4, Glis3, Glrx, Gmppa, Gna12, Gna14, Gna15,
Gnb1, Gngt1, Gnrh1, Golph3l, Gpat2, Gpatch4, Gpr137c, Gpr3, Gpr4, Gpr84, Gprc5a, Gprin1, Gprin3, Gramd1a, Grhl3, Grin2d, Grk5, Grk6, H2ac4, H2ax, Hapln3, Haus8, Hck, Hcn2, Hdac7,
Herc2, Hgf, Hic2, Higd1b, Hilpda, Hipk2, Hivep2, Hivep3, Hk2, Hmbox1, Hmga1, Hmox1, Hook3, Hp1bp3, Hpcal1, Hpse, Hsd17b6, Hsf1, Htra3, Htt, Hyou1, Icam1, Ier3, Ier5l, Iffo2,
Ifitm1, Ifitm2, Ifnar1, Ifnar2, Ifrd1, Igf1r, Igf2r, Igfbp4, Igsf21, Ikbip, Ikzf1, Il11, Il15ra, Il17ra, Il18r1, Il1rl1, Il20rb, Il27ra, Il3ra, Il6, Inf2, Inhbb, Inka2, Inpp5b, Ip6k1,
Ipcef1, Ipmk, Ipo9, Irak3, Irf2, Irf3, Irf7, Irs2, Isg20, Ism1, Ism2, Itga5, Itgb4, Itpk1, Itpkc, Itprip, Itpripl2, Itsn2, Jade1, Jag1, Jak3, Jmjd6, Josd1, Kalrn, Katna1,
Kcne4, Kcnj11, Kcnj14, Kcnj15, Kcnj8, Kcnn4, Kdm5c, Kdm5d, Kdm6b, Kdm8, Khnyn, Kif13b, Kif1c, Kifc3, Klc1, Klc2, Klf13, Klf6, Klhl17, Klhl2, Klhl25, Klhl5, Kri1, Krtdap, Ksr1,
Large1, Larp1b, Lat2, Lcn10, Lcor, Lcp1, Lcp2, Letm1, Lgals8, Lif, Lilra5, Lin37, Lin7a, Lipg, Llgl2, Lmnb2, Lonrf3, Lox, Loxl2, Lpcat1, Lpcat3, Lpl, Lpp, Lrg1, Lrit3,
Lrp1, Lrp10, Lrrc25, Lrrc8a, Lsamp, Lsmem1, Lyar, Lyg1, Lzts1, Madd, Maf1, Maff, Mafg, Mamdc4, Man2a2, Maoa, Map2k2, Map3k11, Map3k13, Map3k3, Map3k5, Map3k6, Map3k9, Mapk13, Mapk1ip1l,
Mapkapk2, Marchf3, Mark2, Mboat7, Mc1r, Mctp1, Mdn1, Med14, Medag, Mefv, Meg3, Men1, Mfap3, Mfge8, Mfhas1, Mfsd12, Mgat1, Mgat5, Mideas, Mios, Mlkl, Mllt3, Mllt6, Mlxip, Mlxipl,
Mlycd, Mogs, Mpst, Mroh6, Mrtfa, Ms4a14, Msc, Msi2, Msr1, Msto1, Mta3, Mtf1, Mthfd2, Mthfr, Muc1, Mvb12b, Mxd1, Mxi1, Myh9, Myo1f, Myo9b, Mypop, Nacc1, Nadk, Nampt,
Natd1, Ncaph2, Nde1, Ndrg1, Nedd4l, Nfatc1, Nfic, Nfil3, Nfkb1, Nfkb2, Ngf, Nhlh1, Ninl, Nkd1, Nkd2, Nkx3-1, Nlgn2, Nlrc4, Nmb, Nnmt, Noct, Nod2, Nolc1, Nop2, Npas2,
Npc1, Nptx2, Nr1d1, Nr5a2, Nsd2, Nsd3, Nt5dc2, Ntrk3, Nudt4, Nup98, Olah, Opa3, Orai1, Oscar, Osmr, Otud7b, Otulin, Oxtr, P2ry2, P4ha1, P4ha2, Pag1, Palm, Pank2, Papolg,
Parvb, Parvg, Pcbp3, Pcgf2, Pck1, Pcsk1, Pdcd6, Pde1b, Pde4d, Pde7a, Pdgfra, Pdlim1, Pdlim4, Pdxdc1, Pdxk, Pdzd8, Pfkfb4, Pfkp, Pgap6, Pgf, Pgk1, Pgpep1, Phf1, Phf10, Phf19,
Phf21a, Phka1, Phlda2, Pi4k2a, Pik3ap1, Pik3r5, Pim1, Pip4k2a, Pip5k1c, Pitpnm2, Pknox1, Pla2g4b, Plac8l1, Plaur, Plek2, Plekha4, Plekhf1, Plekhg1, Plekhg2, Plekhm1, Plekhm2, Plekhn1, Plin1, Plin2, Plin4,
Plod2, Plod3, Plscr1, Plxna1, Plxna2, Pmepa1, Pmfbp1, Pml, Pnldc1, Pnp, Pnpla6, Pnpt1, Pnrc1, Poglut1, Polg, Polr3d, Pop1, Pou2f3, Ppara, Ppp1r12c, Ppp1r15a, Ppp1r18, Ppp2r5b, Ppp4r2, Ppp6r1,
Ppp6r3, Pprc1, Prdm15, Prdm2, Prelp, Prkd2, Prr14, Prr5, Prss50, Psd3, Ptchd4, Ptgir, Ptpn2, Ptpn5, Pttg1, Ptx3, Pus3, Pus7, Pvr, Pwwp3a, Pxdc1, Pxk, Qpct, Qsox2, Qtman,
Rab11fip5, Rab15, Rab20, Rab27a, Rab31, Rab33a, Rab3c, Rab43, Rad54l, Rai1, Ramp1, Rangap1, Rarres1, Rasl10b, Rbck1, Rbfox1, Rbm15b, Rbm19, Rbm33, Rbm4, Rbm4b, Rbms2, Rbpms, Reps2, Rere,
Rexo1, Rftn1, Rgp1, Rgs16, Rgs3, Rgs9bp, Rhbdf2, Rhobtb2, Rhog, Rimbp2, Rimkla, Rin3, Rit1, Rlf, Rmc1, Rnd1, Rnd3, Rnf122, Rnf24, Rnpepl1, Rora, Rpl28, Rps6, Rps6ka2, Rps6ka3,
Rsl1d1, Rtf2, Rubcn, Rusc2, Rxra, Rybp, Safb, Sap30, Sap30l, Sart1, Sash1, Sbno2, Scaf4, Sco2, Sdcbp2, Selp, Selplg, Sema3f, Sema4b, Sema6b, Serp1, Serpinb8, Serpind1, Serpine1, Serpine2,
Serpinf2, Serpinh1, Sertad1, Setd5, Sf3b3, Sfi1, Sgpp2, Sgtb, Sh3bgrl3, Sh3bp2, Sh3gl1, Sh3pxd2b, Sh3rf3, Sh3tc1, Shb, Shc2, Shkbp1, Shmt2, Shox2, Siah2, Sik2, Sipa1l2, Sirpa, Sirt7, Sla,
Slamf8, Slc11a1, Slc12a7, Slc16a3, Slc17a9, Slc18a2, Slc1a1, Slc1a5, Slc22a23, Slc23a3, Slc25a28, Slc25a37, Slc26a6, Slc35b1, Slc35c1, Slc38a12, Slc43a2, Slc43a3, Slc52a2, Slc52a3, Slc5a3, Slc66a2, Slc67a2, Slc68a1, Slc7a1,
Slc7a9, Slco4a1, Slfnl1, Smg5, Smim24, Smim3, Smtn, Smurf1, Snai1, Snap23, Snhg15, Snhg3, Snx27, Sobp, Socs1, Socs3, Sod2, Sort1, Sowahb, Sox4, Sp110, Sp6, Spacdr, Spag5, Spata2l,
Spcs3, Spdya, Spen, Sphk1, Spink8, Spns2, Spon1, Spout1, Spp1, Spry4, Spsb1, Sptbn1, Sptbn5, Sptlc2, Sptlc3, Sqor, Srarp, Srcap, Srebf2, Srgap2, Ssh1, Ssh2, St14, St3gal1, Stac2,
Stard10, Stard3, Stat3, Stat5a, Stat5b, Stat6, Stc1, Stc2, Stk10, Stk24, Stk35, Stk40, Strn4, Stx11, Stx1a, Stxbp1, Syce2, Syn1, Synpo, Sys1, Sytl4, Syvn1, Tada2b, Taf3, Taf5,
Tafa1, Tagln2, Taok3, Tatdn2, Tbc1d1, Tbc1d16, Tbc1d22a, Tcirg1, Tcof1, Tdrd6, Tdrd9, Tead4, Tecpr2, Tent5b, Tep1, Tepsin, Tesc, Tesk1, Tfap2a, Tfcp2l1, Tfeb, Tfr2, Tgm2, Thbs1, Thoc2l,
Thsd7a, Ticam1, Timp1, Tlcd2, Tle3, Tlr6, Tm2d3, Tmem127, Tmem140, Tmem154, Tmem164, Tmem171, Tmem184b, Tmem185b, Tmem255b, Tmem269, Tmem81, Tmod2, Tmtc2, Tmub1, Tnfaip1, Tnfaip3, Tnfaip6, Tnfaip8l3, Tnfrsf10b,
Tnfrsf12a, Tnfrsf1b, Tnfsf13b, Tnip1, Tnip2, Tnk2, Tnni2, Tns1, Tnxb, Tor1aip2, Tox3, Tpm4, Traf1, Traf3, Traf6, Trem2, Trim29, Trio, Trip10, Trmt1, Trnp1, Trpc4, Trpm3, Tsga10, Tshz2,
Tshz3, Tspan14, Tspan17, Ttll11, Tubgcp6, Txlng, Txndc11, Ubald2, Ube2d3, Ube2h, Ube2o, Ubn2, Ubr4, Ucp3, Ugcg, Uggt1, Ulk1, Ulk2, Unc13a, Upp1, Urb1, Usb1, Usp20, Usp6nl, Vasp,
Vcl, Vdr, Vegfa, Vipr2, Vmp1, Vps18, Vps37a, Vps37c, Vrk3, Vsir, Vxn, Was, Wasf2, Washc1, Wdr55, Wdr59, Wdr81, Wdtc1, Wfikkn2, Wipi2, Wscd1, Xirp1, Ypel2, Ywhah, Yy1,
Zbed4, Zbtb1, Zbtb16, Zbtb21, Zbtb40, Zbtb44, Zbtb7b, Zc3h12a, Zdhhc18, Zdhhc8, Zfand2a, Zfhx3, Zmiz1, Zmiz2, Zmynd8, Zranb1, Zscan22, Zswim4, Zxdc

Study: GSE110226
